Gene list: TFEC
Species: Homo sapiens
Database: Harmonizome dataset LINCS L1000 CMAP CRISPR Knockout Consensus Signatures
Description: transcription factor EC. This gene encodes a member of the micropthalmia (MiT) family of basic helix-loop-helix leucine zipper transcription factors. MiT transcription factors regulate the expression of target genes by binding to E-box recognition sequences as homo- or heterodimers, and play roles in multiple cellular processes including survival, growth and differentiation. The encoded protein is a transcriptional activator of the nonmuscle myosin II heavy chain-A gene, and may also co-regulate target genes in osteoclasts as a heterodimer with micropthalmia-associated transcription factor. Alternatively spliced transcript variants encoding multiple isoforms have been observed for this gene. [provided by RefSeq, Sep 2011] (NCBI Entrez Gene Database, 22797)
Link: https://ncbi.nlm.nih.gov/gene/22797
Set type: gene perturbation
Association: gene-gene associations by differential expression of gene A following perturbation of gene B
Measurement: gene expression by L1000 assay

Increased expression (250):
IMPA2, AKR7A2, SIRT3, USP7, SELENOP, OLFM1, CEBPA, KIF20A, TMT1A, NR2F1, FGFR3, HOPX, PDLIM3, PRDX2, HMGB3, EPHB2, EXPH5, RAPSN, CXCL14, GATM, SFTPC, RPA3, ARHGEF12, AKR7A3, DCXR,
SPARCL1, ID2, CCNF, PRKDC, CDCA4, CD99, FASN, SEPTIN10, SDC2, CHKB, NUSAP1, ANXA6, NFKBIE, DDHD2, TFPI, ELN, LMNB1, TYRP1, B3GNT1, SRSF1, LANCL1, SLC37A4, HELLS, HSDL2, HADHA,
MGP, BARD1, RNASEH2A, GGH, HNRNPA3, FTO, FOXF1, CLU, PPA2, LOX, NCAPD3, COQ8A, CASP2, SKP2, DLGAP5, SLC2A4RG, MAP2K6, RRM1, GSTT1, SPC25, BIRC5, CRIP2, VWA1, ANXA5, THYN1,
DHRS11, LORICRIN, SRSF6, AURKA, SLIT2, ICMT, ACSL5, GLOD4, NEIL3, LIMCH1, RMI1, GPSM2, EVA1B, CBR3, CDCA3, CBR4, TIA1, CPT1A, SEPTIN7, DHFR, LTBP1, TAF9B, FRZB, ANP32E, HDAC6,
POLE2, RNASE1, A2M, FADS1, ZDHHC6, TFF3, ABHD6, FXYD6, NUCKS1, IDH2, PCOLCE, GSTA4, TRMT5, SCD, PLK1, OIP5, ARL6IP1, TACC3, HMGB1, ID1, NSD2, AMACR, FANCG, TMEM106C, ABCB6,
LPCAT1, GINS2, DCK, SUB1, DACH1, ADIRF, TUBB4B, PURA, SPAG5, KANK2, CTSZ, ASF1B, PPP2R1B, CDC7, TARDBP, ACAT2, SNX7, KLHL23, ID4, CPNE1, WNT5A, SRGN, CPS1, DSG1, UBE2E3,
PRR5L, LAMP5, ATP5ME, ABCD3, KIF14, APPL1, EGLN3, CUTC, C11orf71, TMSB15A, SLC26A2, BGN, MEF2C, POGLUT2, ZW10, SLC19A1, BRD3, KIF15, CPVL, CCL21, IFITM2, PAXIP1, SAC3D1, SLURP1, LIG1,
COL6A1, RAD51AP1, CETN3, ACAA2, SUZ12, DPY19L1, AGT, POLR2L, CGA, MAPT, LSM5, ARID4A, HYOU1, TSPAN5, IGFBP4, DNASE1L3, PPP1R3C, KDM5D, GGCT, FKBP10, UQCRC1, TOP2A, LBR, CRLF1, TMPO,
FOXM1, SPRY2, DLAT, PCYOX1, NEK2, KCNE4, NPAT, NQO2, NBL1, PBRM1, TCF4, HIP1, ENOPH1, CCNA2, KRT2, TCFL5, MARCKSL1, HPF1, MSX1, PRC1, EIF4G1, SEPHS1, UNG, FUBP1, HMMR,
ASPH, CCND1, GET1, SIGIRR, CENPF, COL5A1, TMEM38B, CTNNAL1, TNNI2, EMP2, THY1, ACAT1, VANGL1, ECI2, USP1, ASF1A, PTCH1, CD93, OXCT1, HS3ST1, SETD3, SLC35E2B, SPINK5, H2AZ1, GAMT

Decreased expression (249):
CXCL10 IFI27 HSPA1A CXCL11 TNFSF10 CASP10 ATF3 ANXA1 MX1 IFIT3 GABRP KRT14 KLK10 CHAC1 CYP1B1 TFPI2 ASNS JMJD6 S100A9 LCN2 ISG20 TIMM22 SERPINB2 GPNMB ZC3H12A
IFIT1 EGR1 SAT1 RND3 H2BC5 IRS2 NIBAN1 RELB TPD52L1 H2AC6 GADD45A KRT7 GPRC5A PTHLH TCN1 CD55 UBE2L6 ADM AMIGO2 WARS1 DDIT3 TAP1 SOD2 AIM2 OAS2
CDKN1A S100A8 CXCL8 IDO1 RSAD2 PPP1R15A CRYAB CMAHP IFI44L PDZK1IP1 S100A12 PRAME RTP4 VNN1 INHBA GRB7 SGK1 MFAP5 KLK11 H1-2 STAT1 HDAC9 ZBED2 FTH1 GBP1
ISG15 LPAR6 CD38 PSMB9 HERC6 APOL1 TGFA LGALS3BP JUNB ARPP19 IFI6 TIPARP CXCL5 KRT6A KYNU BTG2 ADAMTS1 MVP CXCL1 IFI44 CEACAM6 KRT15 SCPEP1 CSTA CCL20
POLG2 HSPH1 GSDMB LTF CTSS SLPI TNFRSF21 HSPA6 NEU1 KRT5 AZGP1 PTGER4 LAMC2 IL1RN KLHL24 PERP NRCAM GALNT14 OSBPL10 GCNT3 CRISP3 MAGEA3 KRT13 HSPA2 ALDH1A1
NT5E IRF1 GEM GALC CD40 PHLDA2 BEX4 TRIB3 BCL2A1 TRIM22 C3 GAPDH RTCA ATF4 QPCT H2BC12 EIF2AK3 HBEGF DNAJC2 FOXO1 FEZ1 CSF2RB GBP2 IKBKE CLDN1
TM4SF4 ASS1 PSAP GRN TAC1 DNAJC6 OPTN MMP7 HBD APOD FXYD3 SMAD3 YARS1 RIPK2 TNFAIP2 TRIM29 SAMD4A AKAP12 FN1 DEPTOR CA2 PSMB8 MAP1LC3B CARMIL1 ARMCX1
BIK MYOF MT1X ERAP2 MYO5A ARMCX3 USP3 CEACAM1 MMP10 SCN3A BACH2 PLAAT4 LBH SMURF2 FOSL2 FNDC3B PLBD1 CXCL9 UCHL1 DNAJA3 MUC4 SSX1 TRIP6 SLC2A6 IFIH1
XAF1 PIK3IP1 SMURF1 ANXA3 CEACAM8 VEGFC PTK2 CYP27B1 KRT19 PPA1 VEGFA TESC VLDLR SLC6A14 KCNJ16 SP100 DNAJB2 MAL OXTR TMEM140 CITED2 GABARAPL1 UPK1B DUSP5 PGAP3
ATG101 CFB SOCS1 CTSD GLRX LUM IRF6 CYP24A1 IFI16 BAG3 LXN PARP12 BTG1 MX2 TMBIM1 THBS2 DEPP1 IL32 C1S PDE8B FHL2 TIMM9 TRAF3IP2 BIRC3
